# Genes Changed In Astrocytes Of HdhQ111 Vs HdhQ20 PMID32681824

Organism: Homo sapiens
Source: Enrichr library HDSigDB Human 2021
Set type: gene signatures collected for Huntington's disease research
Resource: https://www.hdinhd.org/

Genes (165):
BPNT2, TRPM2, KAZN, INA, KRT9, ATP2A2, DSCAM, DGKG, GLG1, TTC9B, ZNF329, WDR37, GABRA3, NTNG1, CSRNP2, WDFY3, PTPRS, PDE10A, PCDH7, PTPRN2, CD34, SYN1, HERC2, MYL12B, WDR44,
PRR36, NECAB2, GABBR2, ITGAV, CACNB2, KCNJ9, PTPN5, LAMP1, SILC1, DYNLL1, RGS9, KTN1, ARHGDIB, ADGRL3, NEXMIF, CYLD, NECTIN4, ADCY1, RAB3A, SYT7, NCAN, NRCAM, HSPA13, PDE1B, SNX13,
RPRM, GANAB, NF1, PIK3CD, RASGRF1, GAS2L3, GPR6, GRIA2, COX8A, MYL12A, LRP1B, PTPRR, CORO1A, KCNJ3, SORL1, CRACDL, INSIG1, DOCK10, SHANK1, IDO1, ASTN1, PCDHB6, PTPN3, PGM2L1, GPM6A,
MYCBP2, AK5, PTCHD4, OLFM3, RIMS1, SYT1, CPE, RUNDC3B, LINGO1, JCAD, VPS13C, RESP18, STAC2, CLPTM1L, PCP4, NRXN1, FNIP1, HTR5A, CNTN1, STXBP1, SCN1A, BIRC6, KIDINS220, RFTN1, EML4,
ANKRD34C, CEP126, PENK, HPCA, CDS2, APLP2, CELSR2, KIF1A, SOCS7, LPL, SULF2, STMN2, SCN4B, TMEM178B, GRIN2B, DHX9, SPRN, REV3L, CHL1, FAIM2, CANX, SLC6A1, HECTD4, ARPP21, ATP1A3,
RUNX2, BEND6, RGS4, CDK5R1, GPM6B, LMBRD1, DISP2, PRPF8, CPEB4, KCNA1, NDUFS7, GNG3, NDUFA11, GLS, DNM1, KCNAB1, SH3RF2, B3GALNT1, GABRA1, GPR155, RASGEF1A, VSNL1, SERINC1, EIF4H, SEMA3A,
KCNG1, NPY1R, PDZD8, MED16, NAPB, PPP1R1B, CDH6, DPP10, STUM, LRP8, NCAM1, SNAP25, SLC4A7, ELAVL4, NDUFB7

Study: PMID:32681824
